# Decreased resistance to virus in Calu-3, Virus: SARS-CoV-2 (isolate USA-WA1/2020) 0.05 MOI

Organism: Homo sapiens
Source: BioGRID ORCS
Library: Human CRISPR Activation Pooled Library (Calabrese) (CRISPRa, activation, dCas9-VP64 + PP7-P65-HSF1)
Format: Pool, negative selection
Genes scored: 18884
Analysis: MaGeCK
Hit criterion: Score.2 (FDR) < 0.05
Study: Biering SB (2022), PMID 35879412

A genome-scale gain-of-function CRISPR screen was performed to identify proviral host factors modulating SARS-CoV-2 infection (GOF-depleted data set).

Hits (43):
- TEAD3 (TEA domain transcription factor 3): MAGeCK pos score 1.71e-13
- ZNF275 (zinc finger protein 275): MAGeCK pos score 6.51e-10
- CCNE1 (cyclin E1): MAGeCK pos score 2.05e-09
- SPDEF (SAM pointed domain containing ETS transcription factor): MAGeCK pos score 8.01e-09
- JDP2 (Jun dimerization protein 2): MAGeCK pos score 9.43e-09
- CPNE3 (copine 3): MAGeCK pos score 1.25e-08
- FOXE1 (forkhead box E1): MAGeCK pos score 1.93e-08
- TAF7L (TATA-box binding protein associated factor 7 like): MAGeCK pos score 3.74e-08
- MUC1 (mucin 1, cell surface associated): MAGeCK pos score 1e-07
- MUC21 (mucin 21, cell surface associated): MAGeCK pos score 1.16e-07
- LY6E (lymphocyte antigen 6 family member E): MAGeCK pos score 1.87e-07
- FMNL1 (formin like 1): MAGeCK pos score 2.06e-07
- MUC4 (mucin 4, cell surface associated): MAGeCK pos score 2.23e-07
- FAM9A (family with sequence similarity 9 member A): MAGeCK pos score 2.35e-07
- GRK3 (G protein-coupled receptor kinase 3): MAGeCK pos score 3.09e-07
- KRTAP10-10 (keratin associated protein 10-10): MAGeCK pos score 5.69e-07
- FAM53B (family with sequence similarity 53 member B): MAGeCK pos score 7.07e-07
- URI1 (URI1 prefoldin like chaperone): MAGeCK pos score 7.54e-07
- MUC13 (mucin 13, cell surface associated): MAGeCK pos score 8.13e-07
- CD44 (CD44 molecule (IN blood group)): MAGeCK pos score 1.04e-06
- ACBD3 (acyl-CoA binding domain containing 3): MAGeCK pos score 1.7e-06
- C5orf47 (chromosome 5 open reading frame 47): MAGeCK pos score 1.8e-06
- STK10 (serine/threonine kinase 10): MAGeCK pos score 2.36e-06
- DOCK4 (dedicator of cytokinesis 4): MAGeCK pos score 2.52e-06
- ARID5B (AT-rich interaction domain 5B): MAGeCK pos score 3.13e-06
- FAM13B (family with sequence similarity 13 member B): MAGeCK pos score 3.61e-06
- RHPN2 (rhophilin Rho GTPase binding protein 2): MAGeCK pos score 4.38e-06
- ANKRD17 (ankyrin repeat domain 17): MAGeCK pos score 4.39e-06
- CCND1 (cyclin D1): MAGeCK pos score 4.6e-06
- GMIP (GEM interacting protein): MAGeCK pos score 4.87e-06
- H3-4 (H3.4 histone, cluster member): MAGeCK pos score 4.93e-06
- RGL1 (ral guanine nucleotide dissociation stimulator like 1): MAGeCK pos score 5.26e-06
- HBE1 (hemoglobin subunit epsilon 1): MAGeCK pos score 5.37e-06
- ZNF462 (zinc finger protein 462): MAGeCK pos score 5.68e-06
- S100A1 (S100 calcium binding protein A1): MAGeCK pos score 5.79e-06
- CKM (creatine kinase, M-type): MAGeCK pos score 5.88e-06
- ZNF804B (zinc finger protein 804B): MAGeCK pos score 6.03e-06
- PLEKHG5 (pleckstrin homology and RhoGEF domain containing G5): MAGeCK pos score 6.09e-06
- PBX1 (PBX homeobox 1): MAGeCK pos score 6.99e-06
- SERINC2 (serine incorporator 2): MAGeCK pos score 7.43e-06
- IRF5 (interferon regulatory factor 5): MAGeCK pos score 7.48e-06
- PRR15L (proline rich 15 like): MAGeCK pos score 9.38e-06
- CLDN25 (claudin 25): MAGeCK pos score 1.27e-05

Cells: Calu-3 (Lung Adenocarcinoma Cell Line)
Setup: Virus Exposure, 5 Days, Virus: SARS-CoV-2 (isolate USA-WA1/2020) 0.05 MOI
Phenotype: response to virus
